thalidomide-1411
Homo sapiens, Harmonizome dataset CMAP Signatures of Differentially Expressed Genes for Small Molecules

Set type: small molecule perturbation
Association: gene-small molecule associations by differential expression of gene following small molecule perturbation
Measurement: gene expression by microarray

Increased expression (98):
FN1, TRIM14, SIPA1, ACTC1, ERAP1, SPN, PSD4, HMOX2, USF2, MAN1B1, SLC67A1-AS, SGSM3, NEDD9, PLCB1, MYO1C, DRP2, TTC23, LINC03124, SSTR4, FBXO31, JRKL, ZNF692, GTF3C2, STAC, NPEPPS,
FCGRT, ARMC7, CCSER2, RNF141, BICC1, MINK1, UBOX5, WNT10B, ING4, IL1RAPL2, MYL10, EPOR, CAMKV, GOLGA8A, ACACA, PPP1R7, LILRA2, NOL12, TFE3, PRDM11, AGPAT2, ERAP2, RSL1D1, ZNF280D, CLCN6,
BAZ2A, CLTA, MAGOH2P, DDX11, DGCR8, LRRFIP2, C4BPA, COMT, MINDY1, WDR44, NCAPH2, NUDT2, CDC42, CNNM2, EGR4, DIO2, IDH3G, FBXO41, SGSM2, HIF1AN, APOC1, SCML1, SLC5A5, IRF2BP1, TLN2,
SH3BP5, AEN, FBXO42, ZNF224, VIPR2, ASTE1, SMARCD1, DUS2, PCSK6, ELMO2, PRKCA, BBLN, CR1, SKAP1, PPP1R16B, ZNF337, SLC12A4, TMEM161A, IFI35, RUNDC3A, ACOT11, HOOK2, DXO

Decreased expression (100):
C1orf35, NRGN, KRI1, ACVR2B, CRIPT, DCUN1D2, EIF2S3, SIRT6, ARGLU1, TAF1A, DYRK4, SPIN1, SEC22A, ACTR8, UBE2NL, ZNHIT2, CHRNB2, NFE2, ZNF273, CD151, UGGT1, KIF23, MMS19, MRM1, EMC6,
MBTD1, CFAP74, PIK3CA, SLC27A5, TAF12, XPO4, DDX31, PSTPIP1, POGLUT2, EDAR, TMEM62, ITPKC, TIAM2, B3GNT2, YARS2, TET3, MAPK10, TMEM184C, OCEL1, PRR14L, TOPORS, H1-2, CAMTA2, TGFBRAP1, PGLYRP4,
KCNMB1, AAAS, STARD8, EVL, CASZ1, SSBP3, FCHO1, GRM6, ARMC6, AP5S1, CCNT1, TEFM, CLN6, AXIN1, ZDHHC13, PPP6R3, ZNF839, COG7, GRM4, P3H1, SCN10A, SLPI, GJD2, SETD6, CENPT,
KIFAP3, RFPL3, SETMAR, IMPACT, TGIF1, DRD5, CER1, SLC10A1, SELP, PPP1R14D, TMEM38B, SNIP1, ENAH, BPNT2, CEND1, TBL3, MANBA, POMT1, SNTA1, PKN1, TLN1, ZNF408, DBF4, TTPAL, MAP1S
